Gene set: K562 ANDARINE 10NM 24H
Species: Homo sapiens
Database: Enrichr library Sciplex Drug Perturbation Signatures 2025
Set type: genes differentially expressed after treatment with a drug or compound
Resource: https://jaspar.elixir.no/

Up-regulated or higher (498):
CAMKMT, STK38, PRKAR2A, RPS2, RFX2, MBOAT7, FLNA, KDELR2, TAF1, KRIT1, ENO1, COA4, NSD2, AGO3, TOP1, AHDC1, ATG4B, AKAP1, ACTN1, RPL38, CPSF4, ZRANB3, RPSA, MBNL1, RORA,
KDELR1, VGLL4, ZNRF1, PTGER3, KDM3A, GOLGA4, NUDCD1, MARCHF1, PRCC, EDEM3, CCDC91, TJP1, PAPOLA, PSMA1, PKP4, ACACA, TMEM87A, HOOK3, SPTB, POGLUT3, DCAF6, GPBP1L1, TET1, MELK, RACK1,
CEP152, ZNF644, LNPK, VWDE, PPP1R10, BRWD1, GPATCH2L, ERV3-1, PPHLN1, SRSF11, F2RL3, CLCN7, LMAN1, DESI2, ATP7A, PCDH9, DAND5, USP48, GSE1, CDCA5, HSP90B1, TMEM209, TRIM66, ABL2, FBXL13,
DLG1, RAB5A, DHX9, KRT8, OSBPL10, AHI1, DNAJC1, FAM78A, CSDE1, PPIB, RPS11, PDSS1, AFG1L, BPTF, CNOT10, DEK, MEF2A, ARHGAP18, VKORC1L1, CMC4, KIF21A, RABL6, ZMYM4, TMF1, YARS1,
PPP6R3, ACER3, CPEB3, XPO7, U2SURP, PHTF2, NDUFV3, SMG5, CANX, SKIL, CEP85L, AHNAK, ATP1A4, JUP, GNAI3, CENPP, HP1BP3, ASAP2, PCYOX1, AKAP10, RPL14, RCSD1, KHDRBS1, MIS18BP1, UBR4,
LIN9, BCAS3, PDPR, GOLPH3L, DEPDC1B, ARHGAP21, LRP8, SEC24A, NLRP1, AMMECR1, RASA2, MAN2A1, HM13, CD2AP, SEC31A, CASP8AP2, PRRC2C, TOMM70, TTC27, PROC, MBD4, SPNS1, MALRD1, RSL1D1, HSPA4,
FNDC3B, DNAJB14, EMC3, COLGALT1, FAU, TFCP2, RPS6KA3, ELK4, KCNH2, KIF1B, PCSK6, DYNC2I1, KIF2A, ZNF800, BRIP1, PCGF6, TUBGCP4, ADAR, QKI, FAM222B, KRT19, MTR, IST1, RPL23, GRB2,
SKIC8, MFGE8, TNPO3, GAPDH, ZC3H7A, RPL27A, ADAM10, ILRUN, ZNF43, NAP1L4, DDX50, STRIP1, CLSPN, SNAP29, RPS6KB1, TEAD1, TXNL4B, SPECC1, CCT8, ATAD2, NOSIP, EFCAB14, QTMAN, OSBPL8, XPO6,
RPLP1, RNF2, ASXL2, NBEAL1, TOX4, SPG7, ZNF146, PIEZO1, ZC3H18, CHD7, STX6, SCMH1, ARPC2, FANCC, RAB8B, LYAR, CDC42BPA, TPK1, NSMCE2, PRRC2B, DIDO1, SH3GL1, RCCD1, SDHB, CTCF,
RBBP8, SLC25A15, TAB2, OPHN1, WDR3, PABPC1, SRRM1, DMXL1, PHGDH, MUSK, THUMPD2, COMMD10, LARP1B, TTC3, STAT5A, ARID4A, FGF13, SGO2, PMEPA1, P2RX1, NFE2L2, G3BP2, TM9SF4, HNRNPC, EML4,
NOP58, N4BP2, RHOA, SEPTIN11, SF3B5, CLASP1, PCM1, TNRC6A, ILF3, NCOA3, COPA, NUP205, RASSF3, ARL5A, MASTL, WSB1, OSBPL3, MRPS35, ANKRD13D, WT1, FXR1, KPNB1, ARHGAP24, HMGA1, MACF1,
DDX1, MACROD2, PPARGC1B, XPO1, ADGRE5, MKI67, DCP2, COG5, LMBR1, TANGO6, PRMT2, EIF3A, RPS29, CCDC88A, DCAF7, CD46, ZNF124, PSME3IP1, CWF19L2, CELF1, CATSPERB, SSH2, SH2B3, ACTG1, DBF4B,
KIF14, ACTN4, ARID3A, COP1, DDIT3, DSG2, RPL13A, NUFIP2, POM121C, XRN1, GMEB1, ABHD3, IPO9, ANKS1A, GK5, YDJC, SPAG9, SAMHD1, SYTL2, VPS53, CIP2A, CPSF7, FUBP3, STK25, TPCN1,
GIGYF2, RAP1B, NUP88, SEMA3C, RNF24, DROSHA, STAT5B, LRRFIP2, SLC25A13, XKR3, FHIT, EXO1, WDHD1, MAD1L1, GULP1, EZH2, PRR11, PPP1R12B, AGAP1, TMED8, ARHGAP15, PNPLA8, TGFB1, SRPK2, STMP1,
MYO1D, ARID1A, GMPS, SERINC3, ARID4B, RPS8, CBR4, MAP4K3, CTCFL, NDRG1, MLH3, LIN52, SUPT5H, CHML, POTEF, KRT18, RPS6KC1, TMEM38B, ATG7, ZHX3, MBTD1, RAD51C, PRKD2, MKRN2, PCCB,
ARHGEF2, PLD3, GLO1, WWOX, NFATC3, PPP1R9B, DST, GFRA1, MARCHF6, METAP2, STAT3, RICTOR, SYNGAP1, NCOA6, SERPINE1, CSTF3, EXOC6B, PIAS2, R3HDM1, GMDS, PA2G4, SRRM2, ST3GAL1, ANK3, ARMH4,
ANAPC5, DLGAP3, MTDH, BRCA1, ASAP1, RCOR1, CAPRIN1, HIRA, SMARCA2, ZBTB20, NPAT, ELF2, IL16, TPI1, TMEM165, PRDM2, LATS1, EHMT1, SWI5, DRC8, SNRPA, SBNO1, RAD23B, IGF2BP1, RPS23,
APBA2, EHBP1, RPL37A, PGPEP1, UBE2V2, NUDT4, MYO19, ANTXR2, CMPK1, GTF2F2, LARP1, PHIP, MZF1, TCAF1, ATP6V1G1, HDAC7, IGF1R, SCFD1, CLTC, R3HCC1L, MED15, CLTB, RREB1, GATAD2A, GALK2,
TRAM2, ITSN2, TUT4, CDC45, SH3BGRL3, NGLY1, RNF19A, ACSS2, NCAPG, ATP1B3, GOLGA2, CD53, HSP90AA1, PSMF1, SLC25A24, TRAP1, MMS19, IKZF4, GPHRA, RAB28, MAPK1, EIF3B, TCF12, COPB1, LRPPRC,
UHMK1, SEC11A, DGKH, BCR, MYO9A, MLLT10, CPSF3, SMYD2, CYB5B, TUBD1, PALB2, YAF2, CCNY, SLA2, C2CD3, CALM2, ATAD3B, ASH1L, ELP2, FANCI, USP14, AMOTL1, BRI3BP

Down-regulated or lower (497):
ABCA3, ADAM17, ADAMTS14, ADAMTSL4, ADCY7, ADGRB3, ADNP, AFF1, AFG2A, AFMID, AHCYL2, AKAP12, AKAP8L, AKR1A1, ALDH1A2, AMBRA1, ANLN, ANO6, ANP32A, AP2B1, APBB2, ARG2, ARHGAP5, ARL15, ASPH,
ATF5, ATF7IP, ATP2A2, ATP2C1, ATP5MC2, ATP5MC3, ATP7B, BACH2, BAZ1A, BBLN, BBX, BCAT1, BCAT2, BCL2L2-PABPN1, BIRC6, BLVRB, BMAL2, BMP2K, BMPR1A, BNIP3L, BRAF, BRIX1, BRK1, CAB39, CALR,
CAMTA1, CAPN2, CAPZA2, CAVIN1, CBX5, CCDC18, CCDC57, CCNH, CCNI, CCSER2, CD44, CD59, CDC14A, CDK19, CDR2, CENPE, CEP295, CEP350, CERS6, CFAP161, CFAP97, CFH, CHD1, CHD8, CHEK1,
CHST11, CLCN6, CLIP1, CLIP2, CMIP, CNNM2, CNOT1, CNOT6, COA1, COL15A1, COMT, COQ8A, COXFA4, CPAP, CR1L, CREBBP, CRPPA, CSNK1G3, CSNK2A2, CTNND1, CTSL, CUL3, CUL5, CUX1, CYBA,
CYP20A1, D2HGDH, DBT, DCAF10, DEGS1, DENND1A, DENND1B, DIAPH1, DIAPH3, DIS3L2, DLK1, DNAJC2, DNAJC9, DNM2, DNMT3B, DPH5, DPY19L4, DYRK1A, E2F3, ECD, ECM1, ECPAS, EEA1, EFCAB10, EGLN3,
EIF2B3, EIF2S2, EIF4G1, EIF4G3, EIF5AL1, ELL2, ELOF1, ENSA, EPB41, EPHB6, ERC1, ERMAP, ESD, ESRRA, ESRRB, ESYT2, ETF1, EVL, FAM168A, FAM171A1, FAM178B, FASTKD1, FBXL20, FBXL5, FBXO34,
FBXO9, FBXW7, FDPS, FGD6, FKRP, FNDC3A, FOXP1, FRYL, GABRA3, GAD1, GALNT2, GARRE1, GART, GBE1, GFOD1, GLCCI1, GLMN, GLUL, GMPR, GNAQ, GNB1, GNPDA1, GPC5, GPD2, GPHN,
GSTP1, GTF2I, HBE1, HBG2, HBP1, HDAC8, HDGFL3, HEATR1, HECTD1, HECTD4, HERC1, HERC2, HIF1A, HIP1, HMBOX1, HMGXB3, HMMR, HNRNPH1, HPCAL1, HSP90AB1, HSPA8, HSPA9, HSPD1, HSPG2, HUWE1,
ICE1, IDE, IGF2BP3, IL6ST, IMMT, INVS, IQGAP1, JARID2, JMJD1C, KANSL1, KANSL1L, KARS1, KAT2B, KAT6A, KCNQ5, KCTD3, KDM4C, KEL, KIDINS220, KIF3B, KLC1, KLHDC10, KNL1, KNTC1, LAMP2,
LARP4, LARP4B, LBR, LDHA, LEPROT, LONP1, LRBA, LRP5, LRRC41, LRRFIP1, LTBP1, LYN, LYRM7, MACO1, MAML2, MAML3, MAPK14, MAPK8, MARCHF7, MARK4, MCAM, MCU, MDM2, MDN1, MEIS2,
METTL16, METTL8, MFN2, MGAT5, MICAL2, MITF, MKKS, MKLN1, MMP12, MOB3A, MRPL16, MRPS31, MSI2, MSN, MTCL1, MTF2, MTFR1, MTO1, MUC1, MXD4, MYB, MYO16, MYO3B, NALF1, NAPG,
NBAS, NCBP1, NCOR1, NCOR2, NDUFA10, NDUFAF2, NEMF, NFAT5, NFIA, NFYC, NKTR, NME1, NMT1, NMU, NPEPPS, NPL, NPM1, NR2F2, NR6A1, NRDC, NSD1, NUDT5, NUMA1, NUMB, NUP62CL,
OAZ1, OR2AT4, ORC3, ORC5, OSTC, P4HA1, PARD3B, PARK7, PCGF3, PCMT1, PDE3B, PDIA6, PGRMC2, PHACTR4, PHC2, PHC3, PI4KA, PICALM, PIGU, PIP5K1B, PITPNA, PLCL1, PLIN3, PLOD1, PLOD3,
POGZ, POLE, POM121, POU2F1, PPM1B, PPM1E, PPP1R21, PPP2R5A, PPP4R3A, PPRC1, PRKCA, PRKCB, PRKCSH, PRKDC, PRKRIP1, PSEN1, PSMB7, PTGFRN, PTPN2, PUM2, PUS7, QRICH1, R3HDM2, RAB10, RAB11FIP1,
RAB1A, RAB31, RABEP1, RABGAP1L, RANBP9, RBM5, RBM6, RCC1L, RCC2, RELN, REPS1, RERE, RETREG3, RHBDD2, RHOT1, RIPOR3, RMND5B, RNF10, RNGTT, RO60, RPL12, RPL22, RPL3, RPL36A, RPN2,
RPS4X, RPS9, RUFY1, SCAF4, SCAP, SCD, SCN9A, SEC24B, SEC63, SEMA4B, SERINC5, SETD5, SGMS1, SHLD1, SHLD2, SIPA1L1, SLC12A2, SLC16A1, SLC1A5, SLC20A2, SLC25A12, SLC25A21, SLC25A5, SLC2A3, SLC30A6,
SLC38A10, SLC3A2, SLC5A3, SLC6A6, SLC9A2, SLC9A8, SLCO2B1, SMARCA4, SMIM44, SMYD3, SND1, SNX1, SOS1, SOX6, SPAST, SPPL3, SRSF4, SSBP4, SSRP1, ST6GAL1, STAU1, STK17A, STRN3, STXBP1, STXBP5,
SUMF1, SUN1, SUPT3H, SUPT6H, SUSD6, SUZ12, TAF2, TALDO1, TANK, TASOR2, TBC1D22B, TBC1D32, TBCD, TCF3, TEC, THOC2, TIAM2, TIMM13, TIMP1, TMCC1, TMEM116, TMEM131, TMEM273, TMEM33, TNRC18,
TPR, TPST2, TRIM28, TRMT11, TSPAN5, TTC33, TUBB4B, TYW1B, UBE2G1, UBE2H, UBE2R2, UBE3A, UBE3C, UBE4B, UBL4A, UBN2, UHRF1, UPF3A, UQCRC1, USP15, USP3, USP42, USP7, VAPA, VARS1,
VMP1, VPS13C, WASF2, WASL, WDFY1, WDFY2, WDPCP, WDR27, WDR44, XRCC5, YTHDF3, ZC3HC1, ZCCHC7, ZEB2, ZFAND3, ZFPM2, ZFYVE16, ZFYVE28, ZMYND8, ZNF207, ZNF33B, ZZEF1
